# LJP006 LNCAP 3H-saracatinib-10

Organism: Homo sapiens
Source: Enrichr library LINCS L1000 Chem Pert
Set type: genes differentially expressed after treatment with a drug or compound
Resource: https://clue.io/

Up-regulated or higher (23):
TSC22D3, MT1H, SMARCA1, EIF1AY, PLK2, IGFBP5, DDIT4, MT1E, GATA6, CTSE, DDX3Y, CHAC1, HERPUD1, MT1HL1, LDLR, KDM5D, CDKN2A, PDGFC, CYP51A1, SATB1, SCD, TM4SF4, MT1F

Down-regulated or lower (29):
- LIMCH1 (LIM and calponin homology domains 1)
- GREM1 (gremlin 1, DAN family BMP antagonist)
- LAMP3 (lysosome associated membrane protein 3)
- GCH1 (GTP cyclohydrolase 1)
- ACKR3 (atypical chemokine receptor 3)
- TNFAIP3 (TNF alpha induced protein 3)
- PEG3 (paternally expressed 3)
- GUCY1B1 (guanylate cyclase 1 soluble subunit beta 1)
- ID2 (inhibitor of DNA binding 2)
- ILF2 (interleukin enhancer binding factor 2)
- CCL4 (C-C motif chemokine ligand 4)
- PTN (pleiotrophin)
- NFKBIA (NFKB inhibitor alpha)
- TFAP2C (transcription factor AP-2 gamma)
- MMP12 (matrix metallopeptidase 12)
- FZD10 (frizzled class receptor 10)
- EDN3 (endothelin 3)
- MAP7 (microtubule associated protein 7)
- PSMB9 (proteasome 20S subunit beta 9)
- INAVA (innate immunity activator)
- PODXL (podocalyxin like)
- CD40 (CD40 molecule)
- GUCY1A1 (guanylate cyclase 1 soluble subunit alpha 1)
- HSPA2 (heat shock protein family A (Hsp70) member 2)
- GATA2 (GATA binding protein 2)
- HSP90AB1 (heat shock protein 90 alpha family class B member 1)
- CA2 (carbonic anhydrase 2)
- CHN1 (chimerin 1)
- TAP1 (transporter 1, ATP binding cassette subfamily B member)
